Gene list: Cdk7 Thz1 Alters Ends GSE102243 4
Species: Homo sapiens
Database: Enrichr library RNAseq Automatic GEO Signatures Human
Study: GSE102243
Set type: genes differentially expressed between conditions of a GEO RNA-seq study

Up-regulated or higher (250):
AHNAK2, AHSA2P, AK1, ALDH1L2, ANKRD13D, ANKRD20A5P, AOX2P, ARMCX7P, ARRDC2, ASNS, ATF5, ATG16L2, B3GNT2, BCL6, BCOR, BORCS7-ASMT, BRD9, BTAF1, BTG1, CACNB1, CARS1, CCNB1IP1, CCPG1, CD200, CDK5RAP3,
CDKN1B, CEP164, CFAP410, CHAF1A, CHD2, CITED2, CLIC4, CLK1, COL24A1, COL27A1, COL9A2, CRYBB2P1, CSPG4P12, CSTA, CTNND1, CXCL8, CYTIP, DBN1, DCAF16, DDIT4, DNASE2, DNHD1, EEF1A1P5, EEF1G, ENC1,
ENGASE, ETS2, FAM107B, FOSL2, FOXL1, FUBP1, FUS, GADD45A, GAPT, GATA2, GFI1, GIGYF1, GLUL, GOLGA8A, GOLGA8R, GPHRB, GRIPAP1, GSTM2, HEXIM1, HNRNPH1, HR, ID2, IER2, IL11RA, INSIG1,
INTS6, IRF1, IRF2BP2, IRX3, ITGA5, JRK, JUNB, KHDC4, KIF21B, KLF13, KLHDC4, LDLR, LINS1, LPAR6, LRP1, LY6G5B, M1AP, MARCHF6, MARS1, MCPH1, MED28, METRNL, MMS22L, MTHFD2, MTRNR2L11,
MTRNR2L8, MYC, MYCN, MYLIP, N4BP2L2, NFKBIZ, NIBAN1, NOG, NOP53, NPIPB5, NRBP2, NRN1, NSUN5P1, OBSCN, OGT, OSCAR, OTOF, PDGFA, PGGHG, PHGDH, PLAU, PLIN2, PLXNA3, PMAIP1, PNP,
PNRC1, POU3F3, PPP1R15B, PPP1R18, PPP2R2D, PRNP, PRPF39, PSAT1, PSD3, PSPH, PTGER4, PTPRF, PVR, RBM15, RELT, RNF169, RNF41, RNPC3, RP11-1023L17.1, RP11-120B7.1, RP11-382A20.3, RP11-62J1.3, RP11-641D5.1, RP11-819M15.2, RPL11,
RPL17, RPL22, RPL23, RPL23A, RPL26, RPL30, RPL31, RPL32P3, RPL34, RPL35, RPL35A, RPL36, RPL37, RPL38, RPL4, RPLP0, RPS10, RPS15A, RPS17, RPS18, RPS19, RPS21, RPS23, RPS24, RPS27,
RPS27A, RPS29, RPS3, RPS3A, RPS6, RPS8, RPSA, RRP7BP, S100A1, SCART1, SDHDP2, SEC31B, SERPINE2, SERPINF1, SESN3, SINHCAF, SLC17A9, SLC1A4, SLC2A3, SLC35G1, SLC38A1, SLC7A11, SLITRK5, SMAD6, SMAD7,
SMIM3, SNHG32, SORL1, SOX4, SRSF5, SRSF6, SRSF7, ST6GALNAC6, STAG3L1, STAG3L2, STAG3L3, STARD9, STC2, STK17B, SUCNR1, TBC1D3I, TCEA3, TENT5A, TIMM10B, TM6SF1, TMC6, TNFRSF10D, TOB1, TOMM7, TPM2,
TPSB2, TRA2A, TRIB1, TRIB3, TSPYL2, UQCC1, VAMP1, VEGFA, WARS1, WDR4, ZBTB1, ZBTB2, ZFP36L1, ZFP36L2, ZMAT1, ZMYM2, ZNF217, ZNF273, ZNF337, ZNF519, ZNF587B, ZNF621, ZNF649, ZNF767P, ZNF788P

Down-regulated or lower (250):
AC005077.14, ACOT13, ACOT7, ACSL5, ACY1, ADAM10, ADAMTS7, ADGRB1, ADK, AFF2, AGTRAP, AMMECR1, ANGPT1, ANLN, ANXA6, AP1B1, ARHGEF3, ARID5B, ARL2, ARL6IP5, ASH2L, AURKA, BCL9, BUB1, BUB1B-PAK6,
C11orf98, C1QTNF3-AMACR, C9orf40, CAD, CAPNS1, CAT, CCDC85B, CCNA2, CCNB1, CCNF, CD34, CDC20, CDCA2, CDK6, CDKN3, CELF2, CENPF, CHCHD2, CHCHD4, CLEC11A, CMIP, CPNE2, CSKMT, CSNK1G1, CST3,
CSTF3, CTD-2021K4.1, CTSA, CTSD, CYBA, CYP2U1, DAD1, DAPK1, DDI2, DDN, DEPDC1, DHTKD1, DIXDC1, DLGAP3, DLGAP5, DNAJC13, DPP3, DTX3L, EEF2KMT, ELANE, ENTREP2, ERG, FADD, FAM120C, FAR2,
FBN2, FBXO10, FBXO22, FMC1-LUC7L2, FOXN3, FYCO1, G6PD, GALNT2, GATM, GNG2, GOT2, GPX1, GSN, GTF2E1, GUCY1B1, GYS1, H1-10, H2AX, HADH, HDAC4, HERC2P7, HGF, HGH1, HIVEP3, HK1,
HMMR, HPDL, HSPA4L, HSPB1, HSPH1, HYAL3, IARS2, IDE, IDH2, IGFBP4, IKZF1, IKZF2, IL13RA1, IL1RAP, INCENP, INTS5, IPCEF1, IQCC, IRF2BP1, ITGA9, ITM2A, KCNQ5, KIAA2013, KIF14, KIF20A,
KIF23, KIFC1, KLHL31, KPNA2, LACTB2, LAMP1, LCORL, LDHA, LENG9, LIMK1, LRP5, LRRC20, LY6E, MACROH2A1, MAST4, MBD3, MBNL1, MCCC2, MDFIC, MEF2C, MEN1, MIF4GD, MKI67, MMACHC, MRPS11,
MT2A, MTCL2, MYOF, NAA30, NBAS, NCAPH, NDUFA7, NFATC2, NFIC, NIPSNAP2, NLE1, NNT, NRGN, NRM, NUCKS1, NUDT8, NUP210, NUP62, ORAI3, OXCT1, PAX5, PCF11, PFN1, PGAM1, PGLS,
PHLPP1, PHTF2, PIK3R2, PKM, PLK1, PODXL2, PPIP5K2, PPP1CA, PPP1R10, PRDX1, PRKAG1, PRMT6, PTK2B, PTPA, PTPRG, R3HDM1, RAVER1, RB1, RBBP6, RBM15B, RBM43, RHNO1, RIMOC1, RNASE2, RP11-111K18.1,
RP11-1280N14.3, RP11-872D17.8, RPN2, RPTOR, RPUSD3, RREB1, RSAD2, RUMY1, RUMY4, SCAND1, SCLY, SERPINA1, SHISA5, SIGMAR1, SKA3, SKAP2, SLC29A3, SLC2A1, SLC39A4, SLC6A6, SLC7A5P2, SMYD3, SORT1, SSH2, ST3GAL2,
STK39, TADA3, THNSL1, TIMM8B, TIMP1, TM7SF3, TMEM106B, TMEM131L, TOMM34, TOP2A, TOX, TRANK1, TRERF1, TSPAN13, TUBG1, TYSND1, UBA6, UBE2C, VANGL1, ZNF253, ZNF480, ZNF486, ZNF627, ZNF658, ZNF804A
